# GPR113 knockdown 96h HT29

Organism: Homo sapiens
Source: Enrichr library L1000 Kinase and GPCR Perturbations
Set type: genes differentially expressed after knockdown, knockout, mutation or overexpression of the named gene
Resource: https://clue.io/

Up-regulated or higher (300):
ABCC5 ABCD4 ABO ACIN1 ADH7 AHCYL1 AHNAK AKAP13 AKAP3 ALKBH1 ANGPT1 ANKRD26 ANKRD40 ANP32A-IT1 APBB1 APOL2 ARF6 ARNT ATP5ME ATXN7L3B BIN3-IT1 BORCS8 BRAF C1orf116 CA5A
CAMK2G CCDC106 CCNT1 CCR6 CDX2 CEBPG CFAP70 CHRD CIRBP CLCN1 CLIP4 COL6A3 COMMD9 COQ7 CPA2 CRK CST6 CST8 CSTB CXCL9 CXCR3 DAXX DCAF16 DCTN4 DDX49
DEF8 DEFB126 DGCR11 DHX9 DIAPH2-AS1 DNAH2 DNAJC6 DPF3 DRICH1 DUSP7 DYRK1B ELL ELL2 ENTREP3 ERH EXD3 EXOSC2 F2RL1 FAM50B FCN2 FECH FEM1B FGF20 FGF22 FHL5
FLJ11710 FLNB GABARAPL3 GFER GFOD1 GIN1 GNAT3 GNL2 GNL3LP1 GOLGA8A GPR6 GPT GRIK1 GUK1 H2BC4 H4C5 HCG4B HDAC7 HIF3A HLA-DOB HMGCS1 HNRNPA0 HNRNPL HRH2 HSPA4L
HTR2C HTR7 IDS IGF2BP3 IGLV4-60 IK IL36RN IL5 IRX4 ITGA9 ITPR2 JADE3 KCNA4 KCND3 KCTD20 KIAA0509 KIDINS220 KIF26B KIR2DL2 KLHL27 KLHL28 KSR1 LETM1 LILRA1 LNPEP
LOC100131510 LOC100287483 LOC100507009 LOC100507619 LOC145678 LRRC31 LY9 MAK MAL MANBA MARCHF5 MARK4 MATN1 MAX MBL1P MBOAT7 MDM2 MECOM MED27 MED6 MEGF6 MKRN3 MMP24 MNAT1 MRPL33
MTREX MVP MXD1 MYO5A NACA NDUFB7 NDUFS6 NECAB3 NELFE NFIX NFX1 NKX6-1 NOCT NR2C2 NSD1 NUBP2 NUDC NUDT9 OCLM OR12D2 OR7E36P OSBPL2 OSER1 OSTF1 P4HA1
PACC1 PARP3 PCDHB12 PCID2 PDCD11 PDCD5 PDCD6 PEX16 PHAF1 PJA1 PLAAT2 PLCB1 PNPLA3 PPP3CA PRDM2 PRKAG2 PRKN PRKY PRR16 PSMA3 PTPRG PXN RAG1 RAX REPS1
RGS12 RGSL1 RIOK2 RIOK3 RNASEH1 RPL10 RPL18 RREB1 RTEL1 RTF1 SARS2 SCAND2P SDK2 SEMA3D SERPINB8 SGPL1 SH3GLB2 SIDT1 SIGMAR1 SIRAL2 SLC16A3 SLC22A7 SLC25A30 SLC25A5 SLC38A6
SLC4A8 SLC9A7 SLIT3 SMO SNAPC3 SNRNP35 SNRNP40 SNRPA1 SNRPC SPAG8 SPI1 SRCAP SSTR1 STAM2 STRN3 TAAR5 TAP2 TAS2R14 TBC1D19 TBX6 TECPR2 TERF2 TLX1 TMPO TNFAIP2
TNS1 TOMM20 TP53AIP1 TPRA1 TRAF3IP3 TRAF6 TRIM15 TRIM17 TRIOBP TSPO TTC17 TUBA8 TUBGCP2 TXNRD2 UBC UBE3A UBR2 UBTD1 USO1 USP22 VAPA VARS1 VEZT VPS53 VPS54
WDR77 WFDC1 WFDC2 WNT16 ZBTB43 ZBTB48 ZIC4 ZKSCAN1 ZNF184 ZNF197 ZNF277 ZNF286A ZNF292 ZNF324 ZNF324B ZNF345 ZNF668 ZNF692 ZNF710 ZNF750 ZNF767P ZNHIT1 ZSCAN2 ZSWIM8 ZZZ3

Down-regulated or lower (300):
TRAPPC6A, KRT85, TTN, KLRK1, ADAM18, MFAP1, JAK1, RPS20, SUMO1, ACTL7A, DCUN1D4, DCLRE1B, ZNF180, DYNC1LI2, RNPS1, ZNF142, GRIK2, RPS24, DNAJC8, REPS2, SHH, RGS11, KRT33B, BRF1, MLYCD,
POLD2, DSN1, PRDM16, PEX14, P2RY6, NDUFB2, TENM1, MC1R, C1orf174, SUCO, RAB7A, PTTG2, KCNH1, MRPS7, RPS4X, MED4, SAP130, LMF1, ORC5, CDKN2C, HPSE2, RAP2C, DLD, CTNNBIP1, PLPP3,
SGTA, RPS15A, CTAGE11P, OR5I1, FAM168A, UTF1, ZCWPW1, TRBV10-2, ADRA1A, BBS9, PLSCR2, CACNA1G, ADAMTS7, TMCO1, UBE2A, NDUFAF5, IL23A, AGA, CBLN1, PPP2R2B, HIRIP3, STAT1, DGKI, AIP, NECTIN3,
NRXN1, NUP54, PTPRA, USP33, ZNF606, GPR68, BLZF1, WSCD2, CENPO, CTRB2, ADGRG3, KIF20B, FGF12, DAZL, MYO1F, H2BC14, GPR135, ERLIN2, RAD51, PYHIN1, NBN, GIPR, ZFR2, MORF4L2, CDC25C,
TMEM183A, SLC18A1, PAX3, NT5M, PCYT1B, ELOA2, MTERF1, VRK3, TBX3, FDXR, ADPRH, S1PR5, DMWD, MYO16, IL1RN, KIAA1661, CDK10, TRIM48, PTPN1, TPSG1, GLP2R, FICD, TXNDC9, ARHGAP1, CRYBA2,
GEM, GRK4, LFNG, LMAN2L, DNAJC13, H4C6, TAF2, SNTB2, SCN9A, IL12B, FOXB1, KCNQ2, E2F8, ZNF207, TOP3A, TYRO3, MMP16, SKA1, RSU1, ACSL6, PSMA2, IFT81, GABRG3, GPR183, ADIPOR2,
CSTF2T, SOX1, GKN1, GRK5, SUPT3H, TSBP1, ADGRG6, SCIN, TAF11, STX11, ZNF174, SLC17A6, LHX5, VPS26A, FAM124B, WAC, RNF113A, ABCG2, POU3F3, IFNA1, GLO1, GRIN2D, SCN1A, PODXL2, SLFN12,
FOXD3, PSMG2, C22orf46P, NOP14-AS1, WNT3, RAVER2, PNO1, RPL32, CD164, MED16, VPS16, SIGLEC15, CNOT2, BHMT2, IFT74, TUT1, DMD, MEX3C, BRDT, DGKQ, RIPK2, POM121L2, ZNF771, CENPQ, ARHGEF28,
EPB42, PIH1D1, TIMM9, ATOH1, SLC66A3, LOC100130741, ZNF556, PCCA, ESR1, HMGN2, MLX, ACE2, EXOC6B, SPATA6L, RPS10, H3C8, ANKS1B, PCSK2, OPCML, PIN4, MYL12B, RNFT1, LBX1, EPB41L5, ZPR1P1,
HIC1, H4C7, POLR3F, MAST2, DEPP1, GSC2, SEZ6L2, NUP85, MRPL41, TM2D3, GRM1, BCKDK, ST8SIA3, MSX2, METTL4, SIRT6, NAB2, SIGLEC9, JAK3, CLEC1B, WNT1, GRN, BTD, PPY2P, NSL1,
PGLYRP1, TRIM36, LRIF1, GAPDH, FLJ20712, H2BC13, BUB1, NCR1, DBI, RRN3P1, PSMB6, LIMK1, KRT36, DLGAP1, SMPDL3B, ABCB4, UGDH, RPL7A, BTBD18, ACTR1B, TNFSF11, CHRNA6, SELENOT, TSC2, WASHC5,
MTMR7, KIR3DX1, RNF17, DEFA5, GYG2, ZNHIT3, CCAR2, IGHG1, PNLIPRP2, NTN3, PAEP, MAPK1IP1L, ZNF442, FASTKD2, PPP2R5E, LLPH, SMIM14, CUL2, NR1I3, CER1, PUS7, KLRC3, CSTF2, DHRS12, DRG2
